Organism: Homo sapiens
Source: Harmonizome dataset Tahoe Therapeutics Tahoe 100M Perturbation Atlas
Set type: drug perturbation
Association: gene-drug perturbation associations by differential expression of gene following drug perturbation
Measurement: gene expression by RNA-seq

Increased expression (100):
FN1, DCBLD2, FRMD4A, AKAP12, BICC1, HDAC9, SMAD3, GLIS3, SPARC, MARCKS, EXT1, FNDC3B, COL6A3, HMGA2, SERPINE1, FLNA, CD44, NAV1, MYH9, ZSWIM6, ATXN1, GPC6, EDIL3, VCL, NAV2,
SLC38A2, ZBTB38, VCAN, HIVEP2, VEGFA, TBC1D8, TNS3, TGFBI, EPAS1, ABL2, CD59, SVIL, IQCJ-SCHIP1, ETS1, ITGA3, PPFIBP1, MSN, LOC112694756, FLNB, TFPI, PHLDB2, PLPP4, RPS4X, MYOF, TRIP12,
TRIO, MICAL2, LPP, KYNU, EIF4G2, PMEPA1, NEDD4L, CENPF, PPARD, ARID1B, SEPTIN9, ZMIZ1, MAML2, ABHD12, ABCA1, RNF213, AKAP13, TGM2, ANKRD1, APLP2, LAMC1, EEF2, PALM2AKAP2, ZFAND3, RASAL2,
IRAK2, PABPC1, MCL1, RUNX1, BPTF, FMN1, SFTPA2, PRKDC, USP9X, SYNJ2, ACTN1, LDHA, NHS, JMJD1C, PHLDA1, UBASH3B, PTPRK, HSP90AA1, MED13L, ANXA2, BCAR3, DYNC1H1, HIPK2, TPM1, DUSP10

Decreased expression (100):
- HSPA5 (heat shock protein family A (Hsp70) member 5)
- HSP90B1 (heat shock protein 90 beta family member 1)
- SOD2 (superoxide dismutase 2)
- MT2A (metallothionein 2A)
- CANX (calnexin)
- PTMA (prothymosin alpha)
- KCNMA1 (potassium calcium-activated channel subfamily M alpha 1)
- IER3 (immediate early response 3)
- GBE1 (1,4-alpha-glucan branching enzyme 1)
- TPT1 (tumor protein, translationally-controlled 1)
- EIF1 (eukaryotic translation initiation factor 1)
- BTG1 (BTG anti-proliferation factor 1)
- KDM3A (lysine demethylase 3A)
- P4HA2 (prolyl 4-hydroxylase subunit alpha 2)
- ERO1A (endoplasmic reticulum oxidoreductase 1 alpha)
- GOLGA4 (golgin A4)
- ADM (adrenomedullin)
- AFF3 (ALF transcription elongation factor 3)
- HLA-E (major histocompatibility complex, class I, E)
- WSB1 (WD repeat and SOCS box containing 1)
- HLA-B (major histocompatibility complex, class I, B)
- PDE10A (phosphodiesterase 10A)
- NGLY1 (N-glycanase 1)
- OGA (O-GlcNAcase)
- GDF15 (growth differentiation factor 15)
- GAPDH (glyceraldehyde-3-phosphate dehydrogenase)
- TMSB10 (thymosin beta 10)
- ELL2 (elongation factor for RNA polymerase II 2)
- WDFY1 (WD repeat and FYVE domain containing 1)
- ZNF292 (zinc finger protein 292)
- MXI1 (MAX interactor 1, dimerization protein)
- FRMPD4 (FERM and PDZ domain containing 4)
- BACE2 (beta-secretase 2)
- BNIP3 (BCL2 interacting protein 3)
- GRIN2A (glutamate ionotropic receptor NMDA type subunit 2A)
- ARFGAP3 (ARF GTPase activating protein 3)
- PJA2 (praja ring finger ubiquitin ligase 2)
- NFKBIZ (NFKB inhibitor zeta)
- GFPT1 (glutamine--fructose-6-phosphate transaminase 1)
- HILPDA (hypoxia inducible lipid droplet associated)
- RPS13 (ribosomal protein S13)
- LRRFIP1 (LRR binding FLII interacting protein 1)
- NDRG1 (N-myc downstream regulated 1)
- RAB1A (RAB1A, member RAS oncogene family)
- ABI3BP (ABI family member 3 binding protein)
- MMP12 (matrix metallopeptidase 12)
- NT5C2 (5'-nucleotidase, cytosolic II)
- FTL (ferritin light chain)
- TMSB4X (thymosin beta 4 X-linked)
- ANKRD10 (ankyrin repeat domain 10)
- SERPINE2 (serpin family E member 2)
- NAMPT (nicotinamide phosphoribosyltransferase)
- FAM114A1 (family with sequence similarity 114 member A1)
- RPS3 (ribosomal protein S3)
- ESYT2 (extended synaptotagmin 2)
- RPL36A (ribosomal protein L36a)
- RPL34 (ribosomal protein L34)
- BASP1 (brain abundant membrane attached signal protein 1)
- RBFOX1 (RNA binding fox-1 homolog 1)
- TTC28 (tetratricopeptide repeat domain 28)
- LCORL (ligand dependent nuclear receptor corepressor like)
- RABGEF1 (RAB guanine nucleotide exchange factor 1)
- RPS29 (ribosomal protein S29)
- RPS27A (ribosomal protein S27a)
- RTN3 (reticulon 3)
- USP37 (ubiquitin specific peptidase 37)
- PPP4R4 (protein phosphatase 4 regulatory subunit 4)
- RPL37A (ribosomal protein L37a)
- RAI14 (retinoic acid induced 14)
- NCOA7 (nuclear receptor coactivator 7)
- P4HB (prolyl 4-hydroxylase subunit beta)
- SDCBP (syndecan binding protein)
- FAM162A (family with sequence similarity 162 member A)
- ARL6IP1 (ARL6 interacting reticulophagy regulator 1)
- RPS6 (ribosomal protein S6)
- TCEAL9 (transcription elongation factor A like 9)
- HLA-A (major histocompatibility complex, class I, A)
- RBMS3 (RNA binding motif single stranded interacting protein 3)
- MINDY2 (MINDY lysine 48 deubiquitinase 2)
- RLF (RLF zinc finger)
- CNNM2 (cyclin and CBS domain divalent metal cation transport mediator 2)
- ASCC3 (activating signal cointegrator 1 complex subunit 3)
- ARFGEF3 (ARFGEF family member 3)
- RPL36 (ribosomal protein L36)
- FOXO3 (forkhead box O3)
- RPS15 (ribosomal protein S15)
- CEP95 (centrosomal protein 95)
- SLC38A1 (solute carrier family 38 member 1)
- RND3 (Rho family GTPase 3)
- NPM1 (nucleophosmin 1)
- MAP3K5 (mitogen-activated protein kinase kinase kinase 5)
- CADM1 (cell adhesion molecule 1)
- USP53 (ubiquitin specific peptidase 53)
- RPL35A (ribosomal protein L35a)
- HM13 (histocompatibility minor 13)
- THBS2 (thrombospondin 2)
- POFUT4 (protein O-fucosyltransferase 4)
- TBCA (tubulin folding cofactor A)
- CXCL8 (C-X-C motif chemokine ligand 8)
- PGM3 (phosphoglucomutase 3)

Gene set: Lidocaine (hydrochloride)_SNU-423
Lidocaine (hydrochloride) perturbation in SNU-423 cell line (Tahoe Therapeutics)
